Set: LJP005 HCC515 24H-mitoxantrone-10
Species: Homo sapiens
Database: Enrichr library LINCS L1000 Chem Pert
Set type: genes differentially expressed after treatment with a drug or compound
Resource: https://clue.io/

Up-regulated or higher (99):
- ACTC1 (actin alpha cardiac muscle 1)
- AKR1C1 (aldo-keto reductase family 1 member C1)
- ALCAM (activated leukocyte cell adhesion molecule)
- ALDH5A1 (aldehyde dehydrogenase 5 family member A1)
- ALOX5AP (arachidonate 5-lipoxygenase activating protein)
- APOD (apolipoprotein D)
- AQP1 (aquaporin 1 (Colton blood group))
- AQP3 (aquaporin 3 (Gill blood group))
- ASAH1 (N-acylsphingosine amidohydrolase 1)
- ASPN (asporin)
- ASS1 (argininosuccinate synthase 1)
- ATP6V0C (ATPase H+ transporting V0 subunit c)
- BBLN (bublin coiled coil protein)
- BTG3 (BTG anti-proliferation factor 3)
- CAST (calpastatin)
- CAV2 (caveolin 2)
- CD36 (CD36 molecule (CD36 blood group))
- CD44 (CD44 molecule (IN blood group))
- CDH1 (cadherin 1)
- CES1 (carboxylesterase 1)
- CHI3L1 (chitinase 3 like 1)
- COLEC12 (collectin subfamily member 12)
- COMP (cartilage oligomeric matrix protein)
- CPM (carboxypeptidase M)
- CPQ (carboxypeptidase Q)
- CTSB (cathepsin B)
- CTSK (cathepsin K)
- CYP4B1 (cytochrome P450 family 4 subfamily B member 1)
- DAB2 (DAB adaptor protein 2)
- DPP4 (dipeptidyl peptidase 4)
- EFEMP2 (EGF-like fibulin extracellular matrix protein 2)
- EHD4 (EH domain containing 4)
- EIF5A (eukaryotic translation initiation factor 5A)
- EPHX1 (epoxide hydrolase 1)
- F8 (coagulation factor VIII)
- FPGS (folylpolyglutamate synthase)
- FTH1 (ferritin heavy chain 1)
- GAS6 (growth arrest specific 6)
- GM2A (ganglioside GM2 activator)
- GPNMB (glycoprotein nmb)
- GREM1 (gremlin 1, DAN family BMP antagonist)
- GULP1 (GULP PTB domain containing engulfment adaptor 1)
- HACD1 (3-hydroxyacyl-CoA dehydratase 1)
- HGSNAT (heparan-alpha-glucosaminide N-acetyltransferase)
- HLA-DQA1 (major histocompatibility complex, class II, DQ alpha 1)
- HOXC10 (homeobox C10)
- HSD17B6 (hydroxysteroid 17-beta dehydrogenase 6)
- IFI6 (interferon alpha inducible protein 6)
- IQCK (IQ motif containing K)
- ISG15 (ISG15 ubiquitin like modifier)
- ITGBL1 (integrin subunit beta like 1)
- LAMP3 (lysosome associated membrane protein 3)
- LCK (LCK proto-oncogene, Src family tyrosine kinase)
- LPXN (leupaxin)
- LRBA (LPS responsive beige-like anchor protein)
- LRRC15 (leucine rich repeat containing 15)
- LTBP2 (latent transforming growth factor beta binding protein 2)
- MAN1A1 (mannosidase alpha class 1A member 1)
- MAOA (monoamine oxidase A)
- METRN (meteorin, glial cell differentiation regulator)
- MFAP2 (microfibril associated protein 2)
- MME (membrane metalloendopeptidase)
- MPPED2 (metallophosphoesterase domain containing 2)
- MXRA5 (matrix remodeling associated 5)
- MYO6 (myosin VI)
- NEBL (nebulette)
- NEDD4L (NEDD4 like E3 ubiquitin protein ligase)
- PAPSS2 (3'-phosphoadenosine 5'-phosphosulfate synthase 2)
- PECAM1 (platelet and endothelial cell adhesion molecule 1)
- PERP (p53 apoptosis effector related to PMP22)
- PLTP (phospholipid transfer protein)
- PODXL (podocalyxin like)
- POLR2E (RNA polymerase II, I and III subunit E)
- REEP1 (receptor accessory protein 1)
- RGCC (regulator of cell cycle)
- RHOQ (ras homolog family member Q)
- RRAGD (Ras related GTP binding D)
- RUBCNL (rubicon like autophagy enhancer)
- SCARB2 (scavenger receptor class B member 2)
- SCGB1A1 (secretoglobin family 1A member 1)
- SELENOP (selenoprotein P)
- SERPINF1 (serpin family F member 1)
- SERPING1 (serpin family G member 1)
- SHANK2 (SH3 and multiple ankyrin repeat domains 2)
- SLC16A7 (solute carrier family 16 member 7)
- SRD5A1 (steroid 5 alpha-reductase 1)
- ST6GALNAC4 (ST6 N-acetylgalactosaminide alpha-2,6-sialyltransferase 4)
- STC1 (stanniocalcin 1)
- SULF1 (sulfatase 1)
- TGFBI (transforming growth factor beta induced)
- THY1 (Thy-1 cell surface antigen)
- TMC5 (transmembrane channel like 5)
- TMEM45A (transmembrane protein 45A)
- TNNC1 (troponin C1, slow skeletal and cardiac type)
- TPP1 (tripeptidyl peptidase 1)
- TSPAN31 (tetraspanin 31)
- VDAC1 (voltage dependent anion channel 1)
- WIF1 (Wnt inhibitory factor 1)
- YBX3 (Y-box binding protein 3)

Down-regulated or lower (111):
- CD58 (CD58 molecule)
- DUSP4 (dual specificity phosphatase 4)
- CENPF (centromere protein F)
- CCR7 (C-C motif chemokine receptor 7)
- AURKA (aurora kinase A)
- NFKBIA (NFKB inhibitor alpha)
- TIPARP (TCDD inducible poly(ADP-ribose) polymerase)
- VEZF1 (vascular endothelial zinc finger 1)
- RESF1 (retroelement silencing factor 1)
- CDC20 (cell division cycle 20)
- MED17 (mediator complex subunit 17)
- RSRP1 (arginine and serine rich protein 1)
- CD24 (CD24 molecule)
- FOXJ3 (forkhead box J3)
- TM4SF1 (transmembrane 4 L six family member 1)
- IER3 (immediate early response 3)
- KIF14 (kinesin family member 14)
- CANT1 (calcium activated nucleotidase 1)
- SMAD7 (SMAD family member 7)
- EIF5 (eukaryotic translation initiation factor 5)
- IVNS1ABP (influenza virus NS1A binding protein)
- KRT8 (keratin 8)
- BAG3 (BAG cochaperone 3)
- HHEX (hematopoietically expressed homeobox)
- EIF4A1 (eukaryotic translation initiation factor 4A1)
- MED1 (mediator complex subunit 1)
- TSC22D1 (TSC22 domain family member 1)
- CXCL14 (C-X-C motif chemokine ligand 14)
- PLAC8 (placenta associated 8)
- LPAR6 (lysophosphatidic acid receptor 6)
- GOLGA8A (golgin A8 family member A)
- TOB1 (transducer of ERBB2, 1)
- ARID4B (AT-rich interaction domain 4B)
- CHSY1 (chondroitin sulfate synthase 1)
- NOL11 (nucleolar protein 11)
- CKS2 (CDC28 protein kinase regulatory subunit 2)
- F2RL1 (F2R like trypsin receptor 1)
- VAV3 (vav guanine nucleotide exchange factor 3)
- KRT7 (keratin 7)
- HSPA1A (heat shock protein family A (Hsp70) member 1A)
- TGIF1 (TGFB induced factor homeobox 1)
- NFIL3 (nuclear factor, interleukin 3 regulated)
- DUSP5 (dual specificity phosphatase 5)
- JCHAIN (joining chain of multimeric IgA and IgM)
- HEXIM1 (HEXIM P-TEFb complex subunit 1)
- HNRNPDL (heterogeneous nuclear ribonucleoprotein D like)
- PTGER4 (prostaglandin E receptor 4)
- ZNF281 (zinc finger protein 281)
- KRT14 (keratin 14)
- MCL1 (MCL1 apoptosis regulator, BCL2 family member)
- KLHL9 (kelch like family member 9)
- IER5 (immediate early response 5)
- MAPK6 (mitogen-activated protein kinase 6)
- ID1 (inhibitor of DNA binding 1)
- TOP2A (DNA topoisomerase II alpha)
- FKBP14 (FKBP prolyl isomerase 14)
- HNRNPD (heterogeneous nuclear ribonucleoprotein D)
- GNL3 (G protein nucleolar 3)
- MYC (MYC proto-oncogene, bHLH transcription factor)
- ID3 (inhibitor of DNA binding 3)
- NPY1R (neuropeptide Y receptor Y1)
- BAMBI (BMP and activin membrane bound inhibitor)
- WDR82 (WD repeat domain 82)
- LGALS1 (galectin 1)
- PEG10 (paternally expressed 10)
- PDE4B (phosphodiesterase 4B)
- DDIT4 (DNA damage inducible transcript 4)
- NUP62 (nucleoporin 62)
- RBM15 (RNA binding motif protein 15)
- PLK2 (polo like kinase 2)
- TLE1 (TLE family member 1, transcriptional corepressor)
- CRKL (CRK like proto-oncogene, adaptor protein)
- BTG2 (BTG anti-proliferation factor 2)
- PHLDA1 (pleckstrin homology like domain family A member 1)
- NFIB (nuclear factor I B)
- KRT18 (keratin 18)
- KHDC4 (KH domain containing 4, pre-mRNA splicing factor)
- ASPM (assembly factor for spindle microtubules)
- CDK7 (cyclin dependent kinase 7)
- IMP3 (IMP U3 small nucleolar ribonucleoprotein 3)
- IER2 (immediate early response 2)
- KCNE4 (potassium voltage-gated channel subfamily E regulatory subunit 4)
- DUSP6 (dual specificity phosphatase 6)
- BAG5 (BAG cochaperone 5)
- SLC38A2 (solute carrier family 38 member 2)
- RGS2 (regulator of G protein signaling 2)
- DNAJB1 (DnaJ heat shock protein family (Hsp40) member B1)
- ID2 (inhibitor of DNA binding 2)
- HEPH (hephaestin)
- HMGCR (3-hydroxy-3-methylglutaryl-CoA reductase)
- KPNB1 (karyopherin subunit beta 1)
- WEE1 (WEE1 G2 checkpoint kinase)
- MTF2 (metal response element binding transcription factor 2)
- HSPA6 (heat shock protein family A (Hsp70) member 6)
- PTRH2 (peptidyl-tRNA hydrolase 2)
- SORL1 (sortilin related receptor 1)
- SOX4 (SRY-box transcription factor 4)
- HES1 (hes family bHLH transcription factor 1)
- XBP1 (X-box binding protein 1)
- MAT2A (methionine adenosyltransferase 2A)
- CCNA2 (cyclin A2)
- ABCA8 (ATP binding cassette subfamily A member 8)
- SUV39H1 (SUV39H1 histone lysine methyltransferase)
- PNN (pinin, desmosome associated protein)
- NET1 (neuroepithelial cell transforming 1)
- ZFP36L1 (ZFP36 like 1 zinc finger CCCH-type)
- IARS2 (isoleucyl-tRNA synthetase 2, mitochondrial)
- CDKN1B (cyclin dependent kinase inhibitor 1B)
- HSPA8 (heat shock protein family A (Hsp70) member 8)
- BHLHE40 (basic helix-loop-helix family member e40)
- CCNG2 (cyclin G2)
